MCF7 BELINOSTAT 100NM 24H
Homo sapiens, Enrichr library Sciplex Drug Perturbation Signatures 2025

Set type: genes differentially expressed after treatment with a drug or compound
Resource: https://jaspar.elixir.no/

Up-regulated or higher (500):
AAK1, ABCA12, ABCC5, ABHD11, ABHD2, ACSF2, ACTG1, ADAM15, ADAMTS19, AFAP1, AGR2, AGTRAP, AKIRIN2, AKR1C2, ALCAM, AMIGO2, ANXA2, AP2B1, AP2M1, AREG, ARF4, ARHGAP12, ARHGAP24, ARHGAP5, ARID2,
ARID5B, ARL6IP5, ATIC, ATOX1, ATP1A4, ATP1B1, ATP5MC3, ATP6V0B, ATP6V0E1, ATP6V1A, ATP6V1C1, ATP6V1D, ATP8B2, ATRN, ATRNL1, ATXN1, BABAM2, BBS9, BBX, BCAM, BCAP31, BCAS3, BFAR, BRD3, BRWD3,
BST2, CADPS2, CALCR, CALR, CAP1, CAV1, CCDC47, CD24, CD63, CDC25B, CDH18, CDV3, CEP290, CGN, CHCHD2, CLDN4, CLDN7, CLIC4, CLU, CNKSR3, CNNM4, COBL, COBLL1, COG5, COPA,
COX6A1, COX6C, CPEB4, CRABP2, CRTAC1, CRY1, CSPP1, CSRP1, CSTPP1, CTSA, CTSD, CTTNBP2NL, CUTA, DAPK3, DCAF5, DCLK1, DDX5, DENND4A, DFFA, DHRS7, DIAPH2, DNMBP, DNTTIP1, DPAGT1, DPEP2,
DRAM1, DSCAM, DST, DSTN, DTWD1, DUSP5, DYNC1H1, EEF1A2, EEIG1, EFNA5, EIF5B, ELOB, ELOF1, ELOVL6, ENAH, ENO1, EPHA3, EPS15, ERBB4, ERLIN2, ETF1, EVL, EXT1, FAM107B, FAM91A1,
FAU, FBXO36, FBXO46, FBXW11, FDPS, FERMT2, FGF13, FHIP1A, FHIT, FLII, FLNA, FLOT1, FNIP1, FOXK2, FOXN3, FOXP1, FRAS1, GAB2, GINM1, GIPC1, GLRA3, GNPDA1, GNS, GON4L, GPR137C,
GPR160, GPRC5A, GREB1, GRHL2, GRN, GSK3B, GSN, H2AJ, HADHB, HIF1A, HIPK2, HMCN1, HSH2D, HSPA4, HUWE1, IBTK, ICA1, IER3, IGBP1, IGF1R, IGFBP4, IGFBP5, IGSF1, IKZF2, INVS,
IP6K2, IQCN, IRF2BPL, ISOC1, ITGA2, ITPKC, ITPRID2, JAZF1, KATNIP, KCNK6, KDELR1, KDM4C, KDM5A, KDM5B, KIAA0513, KIAA0825, KIAA1217, KIF3A, KIF5C, KIFC2, KLHL24, KMT2E, KRT18, KRT19, KRT8,
KYNU, LAMP1, LAMTOR1, LAMTOR4, LARP4B, LGALS3, LMBR1, LOC112694756, LRP10, LRP1B, LRRFIP1, LRRFIP2, LRSAM1, LTBP4, LTBR, MACC1, MACF1, MACO1, MALRD1, MAML3, MAP3K1, MAP3K9, MAPK10, MAPT, MAST4,
MBD5, MED27, MEIS3, METAP2, MFSD11, MGLL, MIDEAS, MLF2, MMAB, MORF4L2, MPG, MPP2, MSI2, MTSS1, MTUS1, MUC16, MUSK, MVP, MXD1, MYADM, MYL12A, MYL6, MYOF, NAALADL2, NAMPT,
NAV1, NBPF19, NBR1, NCAM2, NCEH1, NCOA3, NDUFAB1, NECAB1, NEDD8, NFE2L1, NHERF1, NIPSNAP1, NMD3, NME7, NPC2, NQO1, NR2F2, NR4A1, NR6A1, NRCAM, NRDC, NRIP1, NUCB1, OAZ1, OSBPL8,
PACS1, PALLD, PARD6B, PAWR, PBX3, PCMTD1, PDCD6IP, PDZD8, PEX11A, PGPEP1, PGR, PHB1, PHB2, PHF21A, PIGU, PIP4P1, PIP5K1A, PKIB, PKM, PLCH1, PLD3, PLEKHA6, PLEKHF2, PLXND1, PNKD,
POLR1D, POTEF, PPA1, PPIB, PPM1A, PPM1H, PPM1K, PPP1R10, PPP1R13L, PPP1R14B, PPP2R2A, PPP3CA, PRAF2, PRDX5, PREPL, PRKCSH, PRKD2, PRPF40A, PRSS8, PSMB7, PSMD6, PSME1, PTGR1, RAB11FIP1, RAB29,
RAB31, RAB7A, RABAC1, RAD23B, RAD51B, RAPGEFL1, RBM47, RHOBTB3, RHOC, RIMS2, RMND1, RNASEK, RNF114, RNF167, RNF181, RNF213, RNF24, RNF43, RNFT1, RORA, RPL10A, RPL11, RPL18, RPL19, RPL23,
RPL27, RPL28, RPLP0, RPS12, RPS18, RPS19, RPS20, RPS21, RTN3, RUVBL2, S100A10, SACK1B, SAMD12, SAMD4A, SCAF11, SCARB2, SCD, SDC1, SEC11A, SEPHS2, SERINC1, SEZ6L2, SFTPA2, SFXN2, SGCG,
SGPP1, SH3GL1, SHROOM3, SIAH2, SLC12A2, SLC19A2, SLC25A16, SLC25A25, SLC25A29, SLC38A1, SLC38A6, SLC38A9, SLC39A6, SLC3A2, SLC6A14, SLC6A4, SLC71A2, SLC9A1, SMIM14, SORT1, SOX4, SPTSSB, SQSTM1, SRFBP1, SRGAP1,
SRPK2, STARD13, STC2, STK38, STX16, STX18, STYXL1, SUMF1, SYAP1, SYDE2, SYTL2, TANC1, TANK, TAOK3, TASP1, TBC1D9, TENT2, TEX14, TFDP2, TGFB1, TGOLN2, THBS1, THRB, TIMP2, TKT,
TM7SF2, TMCC1, TMED10, TMED8, TMEM132A, TMEM205, TMEM63A, TMSB10, TMTC2, TNFRSF11B, TNPO2, TNRC18, TOGARAM1, TOM1L2, TPD52, TPGS1, TPM1, TPM4, TRAFD1, TRPS1, TSC22D2, TSTD1, TTBK2, TUBA1A, TUBD1,
TUFM, TXNIP, TXNRD1, UBAC2, UBE2B, UBL3, UBL4A, UBR4, UBXN1, UCP2, UGDH, USP32, USP54, VASP, VAT1, VAV3, VGLL4, VMP1, VPS37A, VPS50, VPS53, WARS1, WASHC2A, WBP1L, WDR44,
WDR73, WEE1, WIPI1, WWTR1, XBP1, XKR6, XPNPEP3, ZBTB10, ZBTB11, ZBTB20, ZC3H3, ZCCHC17, ZFHX3, ZHX3, ZKSCAN1, ZMYND8, ZNF217, ZNF292, ZNF394, ZNF516, ZNF609, ZNF821, ZNF91, ZNHIT1, ZSWIM5

Down-regulated or lower (500):
PRKAR2A, DLC1, BRI3BP, RXRA, PDS5B, CHLSN, HNRNPC, LCOR, COMMD10, ADI1, RBM6, TNRC6C, SMARCC1, METTL16, FGD4, RBM10, THOC7, PRR11, EIF4G3, LRIF1, MARCHF1, LGALS12, NPAS3, BIRC6, SPATS2,
DNAJC1, BMP7, NOP58, GALNT10, PARD3B, TCERG1, CDK19, GABPB1, POLDIP3, SIPA1L3, MYO5C, RSL1D1, ADNP, ALMS1, SERPINA3, IMMP2L, HECTD1, MPHOSPH9, EIF2AK1, GNA12, ZNRF1, RAPGEF1, AGO2, CSDE1, NCAPG2,
GTF2I, IQANK1, TLK1, BTBD7, MAP3K2, SLC9A8, PCBD2, DIDO1, MED13, SEPTIN9, CXXC5, XPR1, ATXN7L1, KAZN, TK1, H2AZ2, NIBAN2, RANBP17, TRIP12, MAN1A2, RNF130, SON, ZNF638, CABIN1, ECPAS,
H2AZ1, OLA1, EEF1D, VKORC1L1, PCNX4, DNAJC22, SLC1A5, UBB, TMEM150C, KANSL1, NFATC2, SMURF1, RFX7, UACA, LARGE1, REV3L, HIPK3, HEATR6, EPC2, PTPRG, PDPR, LUC7L, ERBIN, NEO1, WDR33,
EYA2, CCDC170, ASH1L, TAF1B, IVD, MAGI3, SLC25A21, TMEM164, BRWD1, ANAPC16, VSIG10, CHEK2, HNRNPA2B1, ZNF644, RPL7A, RPL31, DTNB, COX8A, LRCH3, RBM23, ZMYND11, CDK6, ATP2B1, SQLE, SRRM2,
RABL6, DDAH1, EMP2, FNBP4, SMAD3, TAOK1, XPO4, LNPEP, SMG6, VPS13B, RGS12, KAT6B, RNF115, ITGB4, CENPF, SLCO3A1, NUCKS1, ENOSF1, MAP3K3, RPL35, GNGT1, WDR70, TFRC, GPHN, ZRANB3,
SH3BGRL, PCDH7, SLC25A2, PATJ, UBE2E2, CYRIB, MCM4, TMBIM6, CRK, SF3B3, MYO1D, CARM1, HDLBP, CUL3, BRCA1, NEDD4, RC3H1, ZMYM4, PITPNC1, TRAPPC9, ZSWIM6, ANLN, GPATCH8, TMPRSS4, POLA2,
SLF2, DLG1, CDK5RAP2, THSD4, NXNL2, CADM1, CDT1, PUS7, NIPAL2, HACD2, PABPC1, SCAMP2, ASPM, TMPO, BCAS1, MBNL1, ATP9A, TRIP11, ANP32B, APLP2, ZBTB1, HMGN1, TAF15, ADARB1, CANX,
GRB2, LPCAT1, SREBF2, EPC1, GNB1, PTPN3, RSF1, APBB2, PKP4, ITGB1, ATAD2, TET3, OSBPL10, CTBP2, PIEZO1, MECP2, SLTM, NCKAP5, TBC1D5, KDM3B, LIMS1, SMCHD1, DEK, RPS9, AFG2A,
SCLT1, CUX1, ARTN, TUBB, LRMDA, DHX9, BAZ2B, AKAP13, MYBL1, ARL6IP1, KIF14, SYCP2, SRGAP2, DCDC2, AHI1, MACROD2, PPDPF, ASAP1, CCSER1, CUEDC1, HS3ST3A1, ARHGAP11B, HECTD4, SUPT16H, PPP1R13B,
FRMD5, ZXDC, AOPEP, PDS5A, DIAPH3, TPT1, CTNND2, NAP1L1, VAV2, SH3BP5, CELSR1, MAP7, CENPE, CENPP, RPS8, RCOR1, SRSF4, CYP20A1, TMEM245, RPS6, PHACTR2, SENP6, CREBBP, TANC2, ENOX2,
MAP4K5, COX4I1, FREM2, MIS18BP1, HLCS, AK1, CBX5, HMGB1, RBM4, INPP4B, USP34, CMYA5, APRT, RPLP1, NSD1, RFWD3, KPNB1, BTAF1, PCSK6, MARK3, ANKRD17, JARID2, PLXDC2, ELP4, NT5C3A,
MACROD1, CASK, BRCA2, EHBP1, LDLRAD4, CDK13, MCM9, ARFGEF1, ARSD, DHDDS, RAB10, CSE1L, FANCA, G3BP1, NTN1, FLNB, SPPL2A, CEP350, SCUBE2, ARL15, RABEP1, PHTF2, RAD51C, PDZRN3, INTS2,
RBM39, MICU2, RAD18, ANKRD11, FAM13B, OPA3, EPHA4, TIAM1, HACD3, EVPL, PRICKLE2, PIK3CB, STK24, JMJD1C, RAB22A, RPL30, PAN3, SCFD1, LNX2, CELSR2, FANCL, ABCC3, MRTFB, TTC3, FBXL17,
DOCK1, TMEM87A, GAPDH, RABGAP1L, RGS6, EIF4G1, NHSL1, GABPB2, DGKH, UNK, SLC4A7, NCOA1, TCF25, GNA14, CELF1, APPBP2, ECE1, TRIM37, SIK3, PLCB4, IFI6, SULF2, CBFA2T3, DNAJC5, CAMSAP2,
USP25, GNAQ, FANCC, BMPR2, PRKCA, NSD2, NUP160, CTCF, TFF3, AP3B1, FANCI, STIL, DSPP, TOP2A, BRIP1, TRIM28, NT5DC1, RPL15, GSE1, DIAPH1, SYNE2, KNL1, SMURF2, ANK3, MED13L,
CTNNA1, NUDT3, SKA2, ATE1, TCF12, MAP4K3, SDK1, NRP1, TAPBP, TFF1, SET, SPIDR, FBXW8, TNPO3, NINL, AGAP1, MKI67, POLR2A, CCND1, AKAP9, MIPOL1, ERBB3, MYO5A, YWHAZ, UBC,
SUCLG2, MAN2A1, ATP5MC2, RPL12, TMEM184C, EDF1, ANKS1B, UBR3, GLG1, SASH1, EEF2, HECW2, ACBD6, NCOR1, SMARCC2, PRKAR1B, ATAD2B, LONRF2, IQGAP1, NRF1, GATAD2A, CALM2, SIDT1, LGALS3BP, NR2C2,
MGMT, PKN2, ATXN7, BPTF, RPRD2, EIF4B, GFRA1, NCAPD2, PARD3, CLSTN2, LATS1, STX8, PTK2, MDM2, H3-3B, UBE4A, PTPRA, WDFY3, CCDC14, PPP2R3C, ATRX, REPS1, TUBA1B, EXOC6, HSPB1,
TPX2, PREX1, TJP1, ZNF148, PHIP, MCCC2, SPG11, PPP4R3A, HSP90AA1, PRRC2B, CRTC1, PMEPA1, PLPP3, PRPF8, TRIM33, PUM2, AVL9, ARSG, NAA25, LLGL2, NPDC1, SHANK2, MROH1, CBFA2T2, TTC17
